Organism: Homo sapiens
Source: BioGRID ORCS
Library: GECKO v2 (CRISPRn, knockout, Cas9)
Format: Pool, positive selection
Genes scored: 20647
Analysis: Log2 Fold Change (L2FC)
Hit criterion: Score.2 (p-Value) < 0.01
Study: Ramaker RC (2021), PMID 34049503

Hits (251):
AIFM2, MIR639, ATP5ME, ZSCAN5B, SLC22A10, FBN1, ARPC1B, MIR320D2, FNTA, MIR718, ASB18, MIR4523, MIR6778, LLGL2, MIR3129, MIR638, PET100, ZNF575, CCT3, CACNG7, MIR3131, MIR6818, POM121L2, HCRTR1, MIR587,
MIR497, PLP2, FBXO36, MIR8077, HOXA11, TPP1, REPS1, ZNF302, MIR7108, TMEM150C, 100302273, CCT8L2, MAP6, NAE1, BRD7, MIR585, SLC35B2, NHLH1, ZNF689, WDR43, PPP1CB, KLK7, RPS13, MIR7706, GPR179,
MIR4708, KRT23, TRIOBP, MIR6726, CYBB, VARS2, ZNF132, TRIM49D1, GLT8D1, C2orf72, EIF2S2, TRPS1, ZDHHC4, GDPD3, PVALB, COX18, MEST, OR1E2, OR5K1, C5orf58, MIR3197, NKAP, MIR4734, MIR199A1, ZFP69,
MIR3621, LECT2, ARRDC5, SUOX, NRBP2, MIR4474, DENND6A, AFG2A, RBBP4, MIR5690, MIR10A, COL3A1, SHPRH, GYS2, CWC22, ZNF521, MIR208B, GNGT2, COL8A1, ZNF362, ZBED8, ABHD1, WDHD1, MRPS34, STAT1,
CXorf38, APLP2, TMEM35B, ZNF586, MIR3173, MIR577, TRAPPC4, ZNF530, C12orf43, MIR4275, HLA-DMA, MIR548AJ2, MXRA7, GTPBP4, NIBAN3, 100616353, PPP1R27, MIR6766, BNC2, SYDE2, RARS2, MIR4646, DDX1, POMGNT2, KLF9,
DCAF5, OTOA, FOXRED1, MIR6866, FCGR3A, PYROXD1, PRSS46P, DDX59, SNX27, BTF3, TMEM74B, MIR4442, MIR3975, RGS18, SEPSECS, PTMA, ZNF169, MATR3, SLC35E1, PITHD1, HOXA4, TMEM278, MIR1284, PCMT1, TIGD2,
LRRC26, LARP4B, CCDC63, SCGB2A1, ZNF623, 100616458, COX7A2, MAN1A2, TADA3, LRP8, GFI1B, IQCK, DDX23, STATH, ZNF770, FOXO3, AMH, PLPPR1, HRH2, HYI, DUS1L, GTF2H4, MIR100, NDUFAF8, APCS,
KLHL10, KIR3DL1, TNIP1, FGF23, SRXN1, CKLF-CMTM1, MIR559, TOP2B, PLAT, CELA1, FBXL18, CNGA4, FTSJ1, MIR6078, MEIS3, CCL21, MIR147B, MUC15, CCDC78, SPATA25, KRABD4, SLC39A2, FGB, EVC, LSM3,
SLC25A11, H2AC11, ITGAL, GTF3C6, LINC03042, MIR6730, LMTK1, ADCY6, SYVN1, NKX2-2, RBFOX1, CRBN, B3GALT2, HAPLN1, ARID3A, AK5, TMPO, DCAF4, RNPC3, PLEKHG4, PRSS2, LAS1L, MIR937, COQ6, RPL10L,
CLCC1, CHIC1, HPR, PLA2G2F, IRAG1, MIR8078, ACSS3, MIR614, DDX51, TRIM43, MIR6861, MIR670, FAM167A, RRP8, TRIM62, CELF2, ELP2, ARL14, FAM120A2P, ARFIP1, ADNP2, ELF4, H1-7, MIS18BP1, UGCG,
C2orf66

Screen: Increased drug resistance in BxPC-3, Oxaliplatin 2.5 µM
KO of the hit gene results in increased resistance to oxaliplatin in a BxPC-3 cell background
Cells: BxPC-3 (Pancreatic Adenocarcinoma Cell Line)
Setup: Drug Exposure, 14 Days, Oxaliplatin 2.5 µM
Phenotype: response to chemicals
